Organism: Mus musculus
Source: Enrichr library HDSigDB Mouse 2021
Set type: gene signatures collected for Huntington's disease research
Resource: https://www.hdinhd.org/

Genes (53):
Bcl11b, Bnc2, Camkv, Cck, Ccn3, Cdh3, Chrdl2, Coch, Cpne5, Cxcl13, Dclk3, Dcstamp, Dhdh, Dlgap2, Doc2b, Ebf1, Ebf3, Egfl6, Egr3, Egr4, Gabra5, Gfra2, Glra3, Grm5, Hoxb8,
Kcnh5, Kcns2, Kctd16, Kctd4, Ldb2, Lmx1b, Mab21l1, Moxd1, Ncapg, Nms, Npy1r, Nrgn, Pax8, Pcdh20, Pcdh8, Pdyn, Rprml, Scgn, Skor1, Slc35f4, Sowaha, Sstr2, Strip2, Syt6, Tcerg1l,
Tgfbi, Tlx3, Wif1

Gene list: Markers Of Spinal Trigeminal Nucleus In Myelencephalon PMID22996553
Study: PMID:22996553
